# Insoluble Proteins Enriched In Brain Of 5 Wk R6/2 Mice Vs WT PMID29166617

Organism: Homo sapiens
Source: Enrichr library HDSigDB Human 2021
Set type: gene signatures collected for Huntington's disease research
Resource: https://www.hdinhd.org/

Genes (53):
- PLLP (plasmolipin)
- TANC2 (tetratricopeptide repeat, ankyrin repeat and coiled-coil containing 2)
- FARP1 (FERM, ARH/RhoGEF and pleckstrin domain protein 1)
- HTT (huntingtin)
- NDUFA6 (NADH:ubiquinone oxidoreductase subunit A6)
- UNC13C (unc-13 homolog C)
- CSE1L (chromosome segregation 1 like)
- AGRN (agrin)
- RASA3 (RAS p21 protein activator 3)
- NIPA1 (NIPA magnesium transporter 1)
- EIF4A3 (eukaryotic translation initiation factor 4A3)
- MARCKSL1 (MARCKS like 1)
- DMD (dystrophin)
- ALDOC (aldolase, fructose-bisphosphate C)
- RBM26 (RNA binding motif protein 26)
- ZBTB47 (zinc finger and BTB domain containing 47)
- MAPK8IP3 (mitogen-activated protein kinase 8 interacting protein 3)
- TATDN2 (TatD DNase domain containing 2)
- PPFIA1 (PPFI scaffold protein A1)
- GPR158 (G protein-coupled receptor 158)
- RNF2 (ring finger protein 2)
- KCNQ3 (potassium voltage-gated channel subfamily Q member 3)
- SLC25A22 (solute carrier family 25 member 22)
- KIAA1143 (KIAA1143)
- PPME1 (protein phosphatase methylesterase 1)
- NBEA (neurobeachin)
- CHTOP (chromatin target of PRMT1)
- NF1 (neurofibromin 1)
- TRAF3 (TNF receptor associated factor 3)
- LARP7 (La ribonucleoprotein 7, transcriptional regulator)
- SHFL (shiftless antiviral inhibitor of ribosomal frameshifting)
- DDX24 (DEAD-box helicase 24)
- GLUL (glutamate-ammonia ligase)
- MPP2 (MAGUK p55 scaffold protein 2)
- HACD2 (3-hydroxyacyl-CoA dehydratase 2)
- RPS2 (ribosomal protein S2)
- FASN (fatty acid synthase)
- EXOC4 (exocyst complex component 4)
- VPS35 (VPS35 retromer complex component)
- RNF113A (ring finger protein 113A)
- ABCB7 (ATP binding cassette subfamily B member 7)
- LZTS1 (leucine zipper tumor suppressor 1)
- MLC1 (modulator of VRAC current 1)
- CENPV (centromere protein V)
- EIF2B5 (eukaryotic translation initiation factor 2B subunit epsilon)
- GNG2 (G protein subunit gamma 2)
- PRPF3 (pre-mRNA processing factor 3)
- RAB11FIP2 (RAB11 family interacting protein 2)
- PDHA1 (pyruvate dehydrogenase E1 subunit alpha 1)
- SART1 (spliceosome associated factor 1, recruiter of U4/U6.U5 tri-snRNP)
- NID1 (nidogen 1)
- PDHA2 (pyruvate dehydrogenase E1 subunit alpha 2)
- SLC25A12 (solute carrier family 25 member 12)

Study: PMID:29166617
